# CPC006 SKM1 6H-bay 11-7821-10.0

Organism: Homo sapiens
Source: Enrichr library LINCS L1000 Chem Pert
Set type: genes differentially expressed after treatment with a drug or compound
Resource: https://clue.io/

Up-regulated or higher (103):
- AAGAB (alpha and gamma adaptin binding protein)
- AAK1 (AP2 associated kinase 1)
- AASS (aminoadipate-semialdehyde synthase)
- ADAM11 (ADAM metallopeptidase domain 11)
- ADCY9 (adenylate cyclase 9)
- AFF1 (ALF transcription elongation factor 1)
- AGL (amylo-alpha-1,6-glucosidase and 4-alpha-glucanotransferase)
- AKAP13 (A-kinase anchoring protein 13)
- AKAP9 (A-kinase anchoring protein 9)
- ALDH18A1 (aldehyde dehydrogenase 18 family member A1)
- ALDOB (aldolase, fructose-bisphosphate B)
- ALOX5AP (arachidonate 5-lipoxygenase activating protein)
- ALPG (alkaline phosphatase, germ cell)
- AMPD1 (adenosine monophosphate deaminase 1)
- ANK2 (ankyrin 2)
- APEH (acylaminoacyl-peptide hydrolase)
- APOE (apolipoprotein E)
- AQP8 (aquaporin 8)
- ART1 (ADP-ribosyltransferase 1)
- ATN1 (atrophin 1)
- BCL10 (BCL10 immune signaling adaptor)
- BTN3A2 (butyrophilin subfamily 3 member A2)
- C1orf35 (chromosome 1 open reading frame 35)
- C6orf15 (chromosome 6 open reading frame 15)
- CACNA1I (calcium voltage-gated channel subunit alpha1 I)
- CAPN10 (calpain 10)
- CAPRIN1 (cell cycle associated protein 1)
- CCKBR (cholecystokinin B receptor)
- CCND2 (cyclin D2)
- CCR9 (C-C motif chemokine receptor 9)
- CDHR1 (cadherin related family member 1)
- CEP104 (centrosomal protein 104)
- CEP97 (centrosomal protein 97)
- CHD4 (chromodomain helicase DNA binding protein 4)
- CLOCK (clock circadian regulator)
- COL10A1 (collagen type X alpha 1 chain)
- CRY2 (cryptochrome circadian regulator 2)
- DBP (D-box binding PAR bZIP transcription factor)
- DMWD (DM1 locus, WD repeat containing)
- DNMT1 (DNA methyltransferase 1)
- DNMT3L (DNA methyltransferase 3 like)
- DNTTIP2 (deoxynucleotidyltransferase terminal interacting protein 2)
- DTL (denticleless E3 ubiquitin protein ligase adapter)
- DYNC1LI2 (dynein cytoplasmic 1 light intermediate chain 2)
- EMILIN1 (elastin microfibril interfacer 1)
- EPHA3 (EPH receptor A3)
- EPS8 (EGFR pathway substrate 8, signaling adaptor)
- ERLIN1 (ER lipid raft associated 1)
- ESR1 (estrogen receptor 1)
- ETV2 (ETS variant transcription factor 2)
- F5 (coagulation factor V)
- FAM149B1 (family with sequence similarity 149 member B1)
- FAM234B (family with sequence similarity 234 member B)
- FBXO9 (F-box protein 9)
- FCGR2A (Fc gamma receptor IIa)
- FTSJ1 (FtsJ RNA 2'-O-methyltransferase 1)
- GMFB (glia maturation factor beta)
- GUF1 (GTP binding elongation factor GUF1)
- GYS1 (glycogen synthase 1)
- H2BC8 (H2B clustered histone 8)
- HFE (homeostatic iron regulator)
- HOMER2 (homer scaffold protein 2)
- HSD17B10 (hydroxysteroid 17-beta dehydrogenase 10)
- HSPH1 (heat shock protein family H (Hsp110) member 1)
- IFNA14 (interferon alpha 14)
- IFT122 (intraflagellar transport 122)
- IPO7 (importin 7)
- IPO9 (importin 9)
- ITGB3 (integrin subunit beta 3)
- LILRA5 (leukocyte immunoglobulin like receptor A5)
- MELK (maternal embryonic leucine zipper kinase)
- MIS18A (MIS18 kinetochore protein A)
- MPIG6B (megakaryocyte and platelet inhibitory receptor G6b)
- MTCL1 (microtubule crosslinking factor 1)
- MVB12B (multivesicular body subunit 12B)
- NPBWR2 (neuropeptides B and W receptor 2)
- NPRL2 (NPR2 like, GATOR1 complex subunit)
- NR0B1 (nuclear receptor subfamily 0 group B member 1)
- NR0B2 (nuclear receptor subfamily 0 group B member 2)
- NRXN3 (neurexin 3)
- NSDHL (NAD(P) dependent 3-beta-hydroxysteroid dehydrogenase NSDHL)
- NVL (nuclear VCP like)
- OGT (O-linked N-acetylglucosamine (GlcNAc) transferase)
- PAGR1 (PAXIP1 associated glutamate rich protein 1)
- PHGDH (phosphoglycerate dehydrogenase)
- PKP3 (plakophilin 3)
- PMPCA (peptidase, mitochondrial processing subunit alpha)
- PRPF18 (pre-mRNA processing factor 18)
- PTGES (prostaglandin E synthase)
- PTK2B (protein tyrosine kinase 2 beta)
- SFRP1 (secreted frizzled related protein 1)
- SMC1A (structural maintenance of chromosomes 1A)
- SOX11 (SRY-box transcription factor 11)
- ST3GAL6 (ST3 beta-galactoside alpha-2,3-sialyltransferase 6)
- STIMATE (STIM activating enhancer)
- STX1A (syntaxin 1A)
- SYNGR3 (synaptogyrin 3)
- TAFAZZIN (tafazzin, phospholipid-lysophospholipid transacylase)
- TBC1D1 (TBC1 domain family member 1)
- TJAP1 (tight junction associated protein 1)
- TWF2 (twinfilin actin binding protein 2)
- XK (X-linked Kx blood group antigen, Kell and VPS13A binding protein)
- ZNF451 (zinc finger protein 451)

Down-regulated or lower (62):
ACKR4, ACRV1, ACYP2, ADD3, AKR1C1, AOAH, APBA2, ARF1, ARL6IP4, ASF1B, ATP7A, CAMSAP1, CAPRIN2, CCDC59, CENPS, CHAT, CHRNA3, CLINT1, COPB2, CPNE1, CPNE6, CPOX, CREBBP, CTTN, CYP2A7,
DDX10, DDX18, DLK2, DPP6, EMC6, EPB41L1, EPRS1, EPS8L2, EYA2, FN1, FRZB, FXYD6, GATA3, GBE1, GM2A, GRB10, GZMB, HAND2, HSPA1A, ITGA1, KIF20A, LMF2, LPGAT1, NIPSNAP1, NR5A1,
PLAC4, PNKP, PPP1R17, PTGS2, RAB11FIP2, RMC1, SESN1, SMNDC1, SPEN, TNFRSF4, ZMIZ1, ZNF862
